Organism: Rattus norvegicus
Source: Enrichr library DrugMatrix
Set type: genes differentially expressed in rat or human cells and tissues after a compound
Resource: https://ntp.niehs.nih.gov/drugmatrix/

Up-regulated or higher (374):
Acyp1 Smad5 Src Lrpprc Fbxl14 Depp1 Marchf6 Rpl10 UGT1A6 Acp5 Adh1c Rrp7a Ghdc Ctsh Ddc Pts Gstp1 L3mbtl2 Hip1 Papss1 Timm13 Mdh2 Kcna2 Nedd4 Pbld1
Gda Scn4a Rhoc Inmt Hand1 Imp3 Ldhal1 Ninj1 Pck1 Pon2 Abcc4 Ca2 Rnasek Luc7l2 Inhbe Trim28 Dync1i2 Hrg Araf Pxmp4 Bet1 Pcbp1 Calm2 Glyatl2 Rbp1
Ccn2 Ptcd3 Ywhah Shisa5 Csrp1 Ndufs2 Eif5 Atp5mc3 Son Pfdn5 Cebpd Wbp2 P4hb RT1-DMb Med1 Tsc22d1 Nt5e Pnp Ppp1r36 Btf3 Ehd4 Rps11 Calb1 Gars1 Cpt1a
Cdk1 Map3k12 Bsg Uhrf2 Chst10 Furin Tgm2 Ran Mrps5 Tnfrsf12a Baat Spp1 Clu Maf Cib1 Atp5f1a Card19 Tceal8 Hnrnpm Zfp354a Trak1 R3hcc1 Rack1 Ndufa5 Plk2
Dennd5a Cdc42 Myadm Sulf2 Banf1 Epb41l5 Vps51 Slc34a2 Stmn1 Tagln2 Gk Enc1 Ddx6 Fth1 Psmd11 Tacr1 RGD1563521 Srsf5 Farsb Tpm4 Adora3 Dram2 Ccng1 Slc6a8 Arf4
Dlat Ndufs7 Sert1 Rps10 Stat3 Rps17 Wls Mgst1 Chkb Hnrnpa1 Serpini2 Gadd45gip1 Sdcbp Ivns1abp Sec11a Pnrc1 Myo9b Tmbim6 Rbbp7 Decr1 Prc1 Ephx2 Vdr Dab2ip Slc38a2
Asxl1 Btg2 Mat2b Snw1 Slc25a10 Anxa5 Faap24 Ldha Mrps25 Lyplal1 Tmem252 Rin2 Pcolce Acadm Rpsa Popdc2 Nlgn2 Rida Tubb4b Pole4 Hmgn1 Tmed9 Muc17 Axin1 RT1-Da
Chd1l Ndrg1 Ppfibp1 Wwc2 Akr1a1 Glod5 Cisd1 Fbxw9 Mrpl17 Flna Tagln Ints13 Nme2 Tnf Taldo1 Cd63 Vegfa Idh3g Ggh Mmp2 Ctsd Etnk1 Txnip Macroh2a1 Rpl6
Cdkn1a Ppp2r1b Slc25a3 Klk1b3 Srsf11 Wfdc2 Mtarc2 Hadhb Hibadh Cstb Dpp7 Ssr2 Dnajc8 C1qc Mgat3 Clta Abca8a Folr1 Sub1 Gchfr Rragd Kmt2b Sccpdh RGD1564906 Acsm2
Perp Dusp7 Stip1 Rps8 Psmd3 Herpud1 Cltc Gstm1 Gsta3 Atp6v0e2 Psat1 Atp5mc1 Cfl1 Arl2bp Uqcrc2 Ppp1cb Cnot10 Serpinh1 Psma1 Ei24 Rpl29 Rps15 Sptbn1 Dnaja2 Katnbl1 Churc1
Pnpla2 C5h1orf210 Vps72 Dusp2 Acaa2 Zfp36 Lage3 Umod Cyp2e1 Stradb Cela1 Zfand6 LOC120101643 Ugdh Immt Cryab Fgfr2 Dapk1 Vps29 Plekha1 Ppp4r3a LOC690109 Zfp746 Akr7a3 Pgk1
Atp6v1f Itprid2 Nrep Pianp Hao2 Mag Phlda3 Pecr Tpt1 Tsc22d4 Pan3 Pabir1 Nptxr Ppp1ca Tomm22 Rps19 Foxa3 Tspan1 Dstn Capn15 Spp2 Ndufb11 Ankrd13c Trappc5 Raly
Slc4a4 Cdh1 Rab11b Nfe2l2 Plat Atp1b1 Snx3 Tor1b Myh9 Col4a5 Haus4 Mdfic Rnf5 Dot1l Man2c1 Psme1 Eps8 Slc37a4 Hmga2 Kcnt1 Vmp1 Tns1 Hoga1 Creld2 Aadat
Dpys Ptrhd1 Cops9 C1qbp Lrpap1 Sorbs1 Acd Ephx1 Grpel1 Tgoln2 Sc5d Rps20 Ethe1 Stmp1 Cpeb4 Med20 Lcn2 Marf1 Acta2 Selenow Nipsnap1 Degs1 RGD1561181 Bin1 Tuba1b
Mif Tubb5 Alg2 Npc2 Hnrnpk Sppl2a Laptm4b Atp1b3 Adora1 Dnajc9 Suclg1 Gpx2 Emc3 Xylb Col6a3 Clcn1 Hspa2 Hadh Mpc1 Anxa1 Lgals3bp Havcr1 Plpp2

Down-regulated or lower (226):
Kctd6, Aldh6a1, Fbxw5, Acss2, Ctdsp1, Ncbp1, Hspe1, Phpt1, Msmo1, Cdipt, Txn1, Apoo, Pkig, Anapc11, Pgap6, Mcee, Yrdc, Zfp469, Cycs, Fbln5, Bri3, Epcam, Nedd8, Cox19, Nnt,
Rab11a, Retsat, Ostf1, Prph, Fn3k, Atp6v1a, Atp5po, Stau1, Mrpl28, Dhrs1, Copz1, Mrpl11, Lamp1, Tcp1, Psma4, LOC103690178, C13h1orf116, Samm50, H1f0, Pttg1ip, Abhd17c, Stard7, Slc22a2, Tmlhe, Ldhb,
Bend5, Galnt11, Hnmt, Rmnd1, Apoe, Bckdhb, Mesd, Slco1a8, Tprg1l, Bnip3l, Hbs1l, Cox14, Slc25a30, Ndufb5, Sod1, Slpi, Slc22a18, Alas2, Rab17, Dnpep, Psma5, Psme4, Eef2, G3bp2, Phb2,
LOC302085, Ugp2, Pah, Hspa8, Cdk5, Sdhb, Slc2a5, Nat8f3, Eci3, Psmc2, Oplah, Etfb, Nudt14, Fxyd2, Cox7b, Gng13, Babam2, Psmd6, Ndufb10, Dpp4, Ldhd, Smpd1, Brox, Glul, Gclm,
Gstt3, Slc22a12, Krt7, Thada, Fahd2a, Trap1, Rpl12, Pccb, Sdhd, Sdc2, Slc17a5, Mrfap1, Echdc2, Pyroxd2, Echs1, Itm2c, Trappc2, Bcap31, Gbe1, Agxt2, Lrp2, Selenop, Nit1, Rnaset2, Psmb3,
Slco1a1, Gclc, Eef1b2, Tmem14c, Lmbrd1, Tm9sf2, Swi5, Arl1, Igfbp5, Nomo1, Coprs, Rab29, Pdzk1ip1, Macrod1, Slc3a1, Tmem126a, Tmem183a, Acadl, Cmc1, Atp5f1c, Amfr, Acy1, Btbd2, Upb1, Ccdc47,
Anapc5, Creg1, Sult1c2a, Osgin1, Khk, Uba2, RGD1565889, Rab6a, Nsa2, Tbca, Mrpl9, Clpx, Nudt4, Smagp, Adss2, Slc7a12, Atp5mc2, Tst, Cisd3, PTHR1, Nherf1, Rbm8a, Cndp1, Abhd14a, Prdx2,
Sparc, Ap2m1, Sypl1, Acads, Slc19a1, Babam1, Tollip, Cox5a, Pitpnb, Tmed7, Bex3, Atp6v0b, Gss, Cuta, Tmem256, Anp32a, Espn, Cd74, Napa, Ndufb8, Rps6, St3gal6, C18h18orf32, Gc, Kiaa1191,
Lad1, Pth2r, Arpc1a, Acsl4, Fcgrt, Nudt16l1, Ciao2a, Gucy1b2, Anpep, Cmpk1, Clybl, Adam15, Jkamp, Odc1, Tmpo, Haao, Ndufv2, Cyp4a8, Fahd1, Bkgd, Acaa1b, Ppp1r1a, Fbp1, Ibsp, Thnsl2,
Tff3

Set: Cisplatin-1.17 mg/kg in Saline-Rat-Kidney-3d
